# CHUK knockdown 96h A549

Organism: Homo sapiens
Source: Enrichr library L1000 Kinase and GPCR Perturbations
Set type: genes differentially expressed after knockdown, knockout, mutation or overexpression of the named gene
Resource: https://clue.io/

Up-regulated or higher (300):
CDH8, LOC100127886, PURG, PTH, TRAF3IP2, KCNH6, MORC1, ADGRV1, MKRN3, PPARA, GART, OR2J2, EIF4EBP1, ZNF550, PRKAA2, CHRNB4, LTF, PKDREJ, NTN3, CDK5R2, TRIP11, FAM224A, TRPC5, ZZEF1, HLCS,
TLL1, ABCA11P, ZNF492, RPLP0, IQSEC3, SLC9A3, AP4E1, DTNB, GDF11, TEF, CTAGE11P, LARP1, ACOXL, RAB9BP1, OR7A10, HNRNPA3P1, RXRB, MECP2, FBXO4, SPICE1, OR2H2, OR7E87P, PPIAL4A, CSNK1D, LATS1,
NEU2, ZNF80, SNTB2, IAPP, DTX3, DYM, RPL23AP32, PAPOLB, ZNF674, EXOSC1, GP5, CDK13, AFDN, BPESC1, S100G, ADCY1, PDE6C, KRTAP4-7, SYCE1L, EXTL3, KRT19P2, ITFG2, RPS10, COLQ, ZNF224,
MINDY2, IGH, SCTR, MAST2, COQ8B, POFUT1, CHRNE, MAGEC3, LOC100130354, ARSD, RPS13, LOC100505960, EBNA1BP2, ATXN3, EHMT1, HS3ST3B1, MSH4, TRBV10-2, SUGP2, LINC00837, LOC1720, CCDC144A, IFNA5, ZFTRAF1, FAM135A,
SMIM7, MMP27, SPO11, SMARCA4, PCBD1, GCM2, QTGAL, TAS2R16, MLNR, SMIM14, SCARB1, IFNA2, U2AF2, ZNF343, IFNA8, CATR1, CBFA2T2, NEUROG3, SPATA6L, SIN3B, BTN2A3P, PATJ, VPS53, LOC155060, NIN,
SLC25A31, MYH13, HERC4, XYLB, ST20, HAPLN2, CPLX2, PPIA, ZNF157, RPS4X, CSN1S1, TMEM115, MYEF2, ESR1, TAS2R9, MPZL1, FEM1B, VAV2, MROH9, GTF2F1, CCDC121, C5AR2, DRD3, OPA3, ANKH,
MAGIX, GLRA3, DVL3, PLD1, PPP4R4, TRMT9B, PLEKHH3, LOC441601, MLH3, FKRP, SLC2A4, FOXD3, ANKRD36BP2, RPS18, LINC00588, PLA2R1, OR2W1, MRPS11, SLC4A10, POM121, RPL7, VHL, INVS, LOC100134713, RAD51B,
TRIM46, LOC729799, TUBGCP4, RBMXL2, AGBL3, CLOCK, SCRN3, KNL1, GNRH1, DOCK5, EGF, ZNF235, TXLNG, CNOT4, ZPR1P1, OR10H1, NF1, ZNF208, HERC2, PMCHL1, TEX12, ZBTB33, AXIN1, MYBBP1A, GNL3LP1,
RPL7A, F2RL3, INPP5B, TDRKH, HUWE1, ERICH1, BRWD1, PDPR, CYSLTR1, AVPR1A, DHX34, CUL4A, OR2B2, ELAC1, ZNF234, MLL4, RBM26, MIA2, EBLN2, RARS2, ETV3, USP34, NPHP1, MTMR7, MAPK11,
RRN3P1, PCDHA6, TRMT44, GPR85, GABRR1, HHLA2, RPL23A, KIAA1661, DCAF13, MAU2, SMIM2, FCAR, ZNF549, WDR59, MYC, NOS1AP, RPS27, ZNF407, KRT36, KAT6A, ALK, CHRNB3, ZNF74, DGKE, AKIRIN2-AS1,
ZNF460, FCGR1A, SPRYD7, GARNL3, SMG7-AS1, ZXDB, IL2, RAVER2, ABCF2, MCF2L2, CLCA3P, CDH9, STAMBPL1, SLC5A12, RFPL1, KLRA1P, CDY1, SLC25A42, CDKL5, PFN1, OR2F2, GCNT2, PPP4R2, CHD9, DBT,
SCMH1, PPP1R3A, ATXN2, MACF1, PARP6, MEOX2, ZNF780B, ZNF355P, DDX19A, IGHV5-78, USP2, ADRA1A, GHSR, MPIG6B, ZNF41, CEP104, HR44, TBC1D22B, FAM13C, MR1, ZNF81, CFAP44, PDCD6, KRI1, TTTY2

Down-regulated or lower (300):
DDX28, H2AC4, OR5I1, CRACDL, KLF12, OR7E19P, TMCO1, SNCG, TMEM143, FOXL1, CHRM2, TBX6, LOC79999, LMTK2, TUT1, TOP3A, PCDHGA11, RDH8, ENTREP2, TRPV5, HJURP, GPATCH4, GSN-AS1, NCAPG, FLRT1,
GJD2, LOC100506571, SNW1, PRRG2, TMEM212, CCNK, GIPR, TRPC3, AURKA, PHF8, AGAP2, SHBG, CST8, NAGA, CDX2, C6orf47, CYP2D6, RNF122, AVPR1B, ZC4H2, PLEKHA8P1, DPYSL2, GABPB1, ACRV1, SLC49A3,
KIF4A, KRT8, ZNF287, CCL16, PPFIBP2, KLHL29, SLC5A7, ZNF639, ZNF384, ZFR2, DNAH3, IL18BP, TRNAU1AP, IKBKG, SCNN1G, PLK4, ZNF821, SYNGR4, CCNB2, RHO, CEP162, SH3BP1, INSL6, CDC25C, CENPO,
SLC19A4P, TTC21B, NEK1, CEACAM4, EPB41L4A-DT, OR1F2P, AMN, ZNF770, ZNF324B, SCN10A, H3-4, DCLK2, SPTBN4, TMSB10, ARHGAP10, CNPY4, PLAC4, MRTFA, LGI2, KRT35, UMPS, IARS2, KPLCE, PRY, CFAP410,
RAD51, C1orf35, LUZP4, DKFZP434A062, PLAA, RPL21, NRXN1, AKAP6, C3orf36, SLC6A5, GNPAT, NR6A1, KDM4D, YWHAH-AS1, N4BP2L1, NCAPH, GRIP2, MTMR8, QRICH1, OR7C1, EFR3B, MASP2, RFX3, SAMD14, RPL39,
SLC6A7, CRB1, BUB1, LOC729164, ODAD2, GDF15, SCN2B, CNGB1, RAB3IL1, INKA2, HAUS5, PCDHGA9, KIF2C, CCKAR, ZNF335, ADAMTS8, TBX4, PLCB2, GJA8, FANCA, TUBA1B, PRKCE, MXD3, CTNNA1, PRAMEF11,
LOC100287483, POU6F1, KHDRBS2, CRYGA, CDKL2, LSM5, H2BC13, SPINT3, RNF185, H3C11, GPR45, TP53TG5, OR1G1, HNRNPD, ARMC7, RRP8, CCDC134, TMA7, C14ORF56, HTR3B, RPSA, FAM110D, DNTTIP2, MYL10, ZNF280A,
TCP11, IL21, HPSE2, KRTAP2-4, PHF7, PRKACG, RECQL5, SLC7A5, H3C3, PPP2R3C, MAS1, DLX6, IKZF4, TAL1, TADA2A, SCLY, CADM3, SOX21, SIGLEC7, CLDN14, FRS3, LOC80054, DOHH, HERC3, OGFR,
AMBP, STXBP6, SCN5A, KIF24, YIF1B, FLJ20712, TNP1, TUB, FGF18, ACSM1, H2BC15, FNDC11, TFIP11, SPMAP2, NFX1, KLHL18, HOXB3, MATN1, SDK2, LOC100505870, TEX13B, UTY, ACTL7B, CRYGD, TAS2R4,
TAF1, OTOF, ADAM20, IBA57, IGHG1, GRAP2, RMND5B, CENPM, LY6G6E, CDH22, CCDC15, SCN8A, AGFG2, SNX4, TRGV5, ADARB2, KCTD17, TUBB7P, KCNA6, NOS1, MC3R, CCDC87, OR10C1, PCDH1, HSF4,
GPR12, ZNF467, HIF1AN, TRAIP, GDAP2, PAX7, G6PC2, KRT83, HROB, FBXL5, ARHGEF15, HMX1, S100A13, TWF2, DPYSL4, TNFRSF13B, DIO3, FBXW10B, ENOX2, PADI1, MAN1A2, NCAPH2, P2RX3, SUMO2, ART4,
SPIN2A, CYB561D2, ULBP1, PKD2L1, C11orf16, NCR1, RASGRP2, PICK1, PSMC3IP, KRT85, TSPY1, KLF17P1, ARSF, TEX41, CYP2U1, CSK, SEMA6C, KIF25-AS1, BAZ2A, LINC01558, TXNRD2, ZNF215, KCNA2, STIL, CAMK2A
